Set: Expression In Genetically Corrected HD iPSCs Vs Precursor Cells GSE37547
Species: Homo sapiens
Database: Enrichr library HDSigDB Human 2021
Study: GSE37547
Set type: gene signatures collected for Huntington's disease research
Resource: https://www.hdinhd.org/

Genes (337):
ABCA1, ACE2, ACSL4, ACTC1, ADCY8, ADM, ADRA1A, AGGF1, AIF1, ALPG, ALPI, ALPP, AMBP, AMOTL1, APOA2, AQP4, ARRDC4, ASPH, ASPNAT, ASXL1, ATF7, ATP11A, ATP1B2, ATP6AP1L, BBS9,
BMP1, BNC2, C1QL2, C1RL, CACNG8, CALB1, CALCR, CAPN2, CASP8, CAT, CCDC125, CCDC141, CCDC177, CCK, CCL26, CCM2L, CDH6, CDKN2A, CDKN2B, CEL, CENPX, CEP85L, CER1, CES4A, CFLAR,
CHST12, CLEC2D, CNN1, CNR1, CNRIP1, COCH, COL6A1, COL6A3, COMT, COX6B2, COX7A1, CRYBA4, CRYBB1, CSH1, CSH2, CSHL1, CSRP1, CTHRC1, CXCL1, CXCL12, CXCL2, CXCL3, CYTL1, CYYR1, DACT1,
DDR2, DNAJA4, DNM3, DRC11, DUSP15, DUSP3, ECEL1, ECHDC3, EGR3, EIF4G1, ELMO1, EMP1, F10, FAAP20, FAF2, FAM124A, FCHO2, FKBP11, FLRT1, FLVCR2, FOLR1, GABRG2, GALT, GAMT, GCNT1,
GCNT4, GH1, GH2, GJD2, GLDN, GLT1D1, GNA12, GOLGB1, GPKOW, GPR141, GPR37, GRIA1, GRPR, GSTM2, GUCA1A, GUCA1ANB-GUCA1A, H1-1, HAPLN4, HAS2, HCK, HENMT1, HGSNAT, HIF3A, HLA-DQB1, HLA-DQB2,
HM13, ICA1L, ID2, ID4, IZUMO2, JADE1, JPH4, JRK, KHDRBS3, KIF3B, KLF4, KLHL34, KLK11, KNDC1, LAYN, LCP1, LEFTY2, LIMS2, LOXL1, LPL, LRFN5, LRRC61, LTBP2, LYN, LYNX1,
LYNX1-SLURP2, MACROH2A2, MAEA, MAGEA1, MAGEA10, MAGEA11, MAGEA12, MAGEA2, MAGEA2B, MAGEA3, MAGEA4, MAGEA6, MAGEA8, MAGEA9, MAGEA9B, ME1, MED12L, MEG3, MME, MN1, MTFP1, MYH14, MYL4, MYL7, MYOZ1,
NAA20, NAALADL1, NAGK, NECTIN4, NEDD9, NEFL, NEIL1, NFKB2, NKX6-2, NME8, NOL4L, NPPB, NR5A2, OGDH, OPCML, OTOG, OTX1, P2RY1, PABPC1L2B, PARD3B, PCDH11X, PCDH11Y, PCDHA3, PCDHA5, PCDHAC1,
PCDHB10, PCDHB11, PCDHB12, PCDHB13, PCDHB8, PCDHB9, PCDHGA10, PCDHGA2, PCDHGB1, PCDHGB7, PDE4B, PDGFB, PDP1, PDRG1, PHF20, PID1, PITX2, PLAGL2, PLEK2, PLK2, PLXDC1, POFUT1, PON3, PRKAR1B, PRKCZ,
PROM2, PRRT3, PRSS1, PRSS2, PRSS21, PRSS3, PRSS3P2, PTGES2, PYCARD, RAB17, RAB20, RARRES2, RBBP5, RBM11, RET, RGN, RGS9, RIMBP3, RIMBP3B, RIMBP3C, RNF2, RPS23, S100A3, S100A4, S100A6,
SAMHD1, SDK2, SEMA6D, SERTAD4, SESN3, SFRP1, SFT2D3, SH3BGR, SHISA3, SLC16A10, SLC1A5, SLC30A3, SLC7A1, SLC7A14, SLC7A5, SNCG, SOCS3, SOX30, SPATA13, SPATA31A1, SPATA31A3, SPATA31A5, SPATA31A6, SPATA31A7, SPATA31C1,
SPATA31C2, SPATA31E1, SPOCK1, STAC, STC2, STRA6, SUCLG2, SYT3, SYTL2, TAF15, TAGLN3, TBC1D15, TBX1, TBX15, TCL1B, TEK, TESC, TFAP2A, TFF1, TFPI, TFPI2, THBS1, THUMPD3, TM9SF4, TMEM171,
TMEM190, TMSB15A, TNFRSF8, TNIK, TNNC1, TNNT2, TPK1, TPX2, TRIM35, TRIM38, TRNP1, TSPYL2, TSPYL3, TSPYL5, TTC39C, TWIST1, TXNIP, TXNRD2, UPP1, UTF1, VSNL1, VWA1, WDR72, WFDC21P, WWTR1,
ZDHHC11, ZDHHC11B, ZFP41, ZFP42, ZFP57, ZNF107, ZNF208, ZNF280D, ZNF729, ZNF880, ZNF91, ZNF99
